Organism: Homo sapiens
Source: Enrichr library LINCS L1000 Chem Pert
Set type: genes differentially expressed after treatment with a drug or compound
Resource: https://clue.io/

Up-regulated or higher (22):
CPM, ARID1A, CD58, ATP9B, TMEM267, ISOC1, DOCK9, HNRNPA3, DGCR8, CYP2R1, STUB1, TMCO1, ACAA2, CPB2, AP3S2, TM9SF3, CIB2, SGF29, CALM1, SLC37A4, CYTH2, KAT6A

Down-regulated or lower (22):
BMP7, DPYD, MVB12B, RERGL, C2CD2L, CBFA2T2, ARMC6, ARL2BP, ITSN1, AGK, L1CAM, CLCA2, DLEC1, DPF2, SPEN, DMP1, MOG, ANK1, MTMR2, CLASP2, FRMPD4, PRDX6

Set: CPC009 VCAP 6H-aminoglutethimide-10.0
